Gene set: Stella Excessive Novo Oogenesis GSE78149 10
Species: Mus musculus
Database: Enrichr library RNAseq Automatic GEO Signatures Mouse
Study: GSE78149
Set type: genes differentially expressed between conditions of a GEO RNA-seq study

Up-regulated or higher (250):
9530068E07Rik, Acap2, Actr2, Adam9, Adpgk, Afap1l2, Agps, Amfr, Arid4a, Arl13b, Atad5, Atl2, Atp13a3, Atxn2, Atxn2l, AU022751, B3galnt2, Bhlhe41, Bmp2k, Brd7, Btbd10, Carmil1, Casp8ap2, Cdc37l1, Cdh1,
Cecr2, Cep55, Cep85l, Chp1, Cmtr2, Cnot7, Cog3, Cpeb4, Cpne1, Cpox, Crk, Ctnnd1, Daam1, Dcaf5, Dcp1a, Ddx60, Dmxl1, Dnaaf5, Dot1l, Dppa3, Dse, Dusp23, Efnb2, Emsy, Ern1,
Espl1, Esyt2, Fam168a, Fam184a, Fastkd1, Fbxo43, Fcho2, Fchsd2, Flcn, Fmn2, Foxk2, Foxn2, Gas2l3, Gatad2b, Gm12895, Gm12896, Gm14886, Gm15304, GM15662, GM17420, Gm38706, Gm44487, Gm527, Gm6600, Gnai1,
Gpm6a, Grik4, Grip2, Gtf2a1, Gtpbp10, Hectd2, Herpud2, Hmgcs1, Hs3st1, Ice1, Idi1, Il1rap, Ipo8, Iqgap2, Ireb2, Itga4, Itga6, Kdm6a, Kdm7a, Khsrp, Kif5b, Kmt5a, Lbr, Lbx1, Ldlrad3,
Litaf, Lnpep, Lrp6, Lsm14a, Map2k1, Mapk6, Med13l, Med15, Mier3, Msi2, mt-Atp8, mt-Nd3, Mt1, Mtbp, Mtrnr2l7, Mtss1, Myh15, Nckap5, Ncoa6, Nfxl1, Nhsl1, Nptn, Osbpl1a, Pals1, Pan3,
Papss1, Pard6b, Pard6g, Pde3b, Pde4dip, Pde8a, Phf13, Phip, Piga, Plekha8, Plxdc2, Pom121, Ppfia1, Ppp1r3d, Pptc7, Prlr, Prr23a3, Prr23a4, Prrg1, Psme4, Ptp4a1, Ptpn13, Rab8b, Raf1, Rasa2,
Rassf5, Raver1, Rchy1, Pan2, Rell1, Reps1, Rev1, Ric1, Rmnd5a, Rnf213, Rnps1-ps, RP23-323L3.7, RP23-402O17.1, Rtf1, Ryk, Sbf2, Scaf8, Sclt1, Sema3e, Sft2d1, Sh3bgrl2, Siah2, Sinhcaf, Siral2, Slain1,
Slc16a10, Slc23a2, Slc30a5, Slc31a2, Slc35a5, Slc44a1, Slc6a6, Slc71a2, Slc9b1, Slmap, Smad1, Smc3, Smim11, Sms, Snx13, Sobp, Socs6, Spart, Sptbn1, Srek1ip1, Srgn, Ss18, Ssr3, Stbd1, Steap2,
Suco, Susd6, Suz12, Sytl4, Tab2, Taf4, Tapt1, Tcl1b2, Tent4a, Tex12, Tfdp1, Tgds, Thumpd1, Tiam2, Tiparp, Tm9sf2, Tmem38b, Tmem47, Tmtc3, Tnks, Traf7, Trim59, Trio, Trp53bp1, Tshz1,
Tspan5, Tulp3, Uba3, Ube4b, Ubfd1, Ubqln1, Uhmk1, Upf1, Usp19, Wapl, Wdr20, Wdr47, Whamm, Yap1, Yipf4, Zbtb20, Zbtb35, Zc3h12c, Zdhhc20, Zfp106, Zfp235, Zfp260, Zfp280d, Zfp46, Zfp664

Down-regulated or lower (250):
Gm13167, Gm21244, Gng3, Rpsa-ps10, Coa7, Mrps18c, Gm4459, Kdm5d, Gins4, Gstt2, Zkscan3, Psmb7, Rpl21, Atp6v1e1, Elp6, Ckb, Tuba1b, Selenow, Chchd2, Gtsf1, Rps5, Fth1, Sh3bgrl3, Nubp2, Ubb-ps,
Nudt9, Bud31, Stx5a, Pdlim7, Atp5pd, Aven, Rps27a, Pop5, Khdc3, Rpl15-ps3, Acer3, Cox7c, Rpl39, Gm6863, Arhgdia, Mrps17, Oser1, Emg1, Gins2, Glrx5, Mrpl28, Sdhb, Rps6, Mrpl4, Zp1,
Ccdc124, Rpl36al, Cimip1, Exosc5, Edf1, Fbxw26, Gm14443, Mrps7, Rab4b, Ndufa2, Sil1, Eif3k, Srrd, Cyb5a, Mcoln1, Ndufa11, Ndufa8, Gm6264, Rps11, Otub1, Vti1b, Spc24, Rps14, Uba52, Gm14388,
Rps9, Fstl1, Eif3m, Ndufb4c, Zp2, Atp5po, Gm12168, Timm17a, Or1ab2, Rpl7a, Gm15542, Pdrg1, Rex1bd, Usp50, Mocos, Rpl7, Rpl30, Grina, Rpl6, Thap7, Arg2, Cd7, Pfdn6, Srp54a, Rps7-ps3,
Ndufv2, Timm13, Exosc4, Arl2, Gemin7, Mrps22, Lamtor4, Lancl1, Ndufaf3, Acot13, Fdft1, Atp5mf, Ergic3, Park7, Vps25, Psmb1, Cope, Dynll1, Mea1, Hexd, Patl2, Padi6, Gpx4, Aldoa, Cops6,
Cenpm, Cst3, Drap1, Eif3g, Mrpl12, Aurkaip1, Rps10, Mrpl58, Rnaset2b, Chmp2a, Rpl10-ps1, Mrps24, Fcf1, Prom1, Rplp0, Eif3h, Cox17, Ndufb7, Rplp1, Atp5mc1, Erhrt-ps, Yif1a, Cops3, Psmb4, Elof1,
Ndufb11, Gm12918, Zfp970, Cdk1, Gapdh, Eef1a1, Sgf29, Rpl28-ps1, Rnasek, Sipa1, Tomm22, Rpl41, Ndufv1, Hint1, Xdh, Atp6v0c, Zfand2b, Cpsf4l, Intu, Mrpl55, Rpl38, Mrpl14, Rpl14, Eef1d, U2af1l4,
Asb8, Bola2, Speer5-ps1, Mrps18a, Rpl18, Tubb4b, Ndufb5, Rps29, Ninj2, Supt4a, Nol12, Ndufs7, Cox4i1, Eif1ax, Gm15427, Tubb6, Map1lc3a, Snrpd2, Rfc2, Tlcd2, Snrnp25, Rpl29, Mif, Tmem245, Atp5f1e,
D8Ertd738e, Rpl35, Trim71, Clta, Pradc1, Lsm10, Ndufa9, Tyms, Rps4x, Uqcrq, Rps17, Naxe, Akr1a1, Tuba4a, Mdh2, Mrto4, Lrrc59, Sp140l2, Znrd2, Dppa5a, Gpi1, Naa38, Rpl26, Cnnm2, Saysd1,
Dynlrb1, 4930562C15Rik, Ccdc107, Psma3, Pak2, Polr2e, Nhp2, Aarsd1, Dgcr6, Gm15500, Hddc3, Rpl24, Stx18, Rps13, Setd4, Gm8797, Kif17, Rpl19, Gm9791, Zp3, Rsph3b, Rpp21, Rpl18a, Rpl23a, Use1
